Organism: Homo sapiens
Source: Enrichr library LINCS L1000 Chem Pert Consensus Sigs
Set type: genes differentially expressed after treatment with a drug or compound
Resource: https://maayanlab.cloud/sigcom-lincs/#/Download

Up-regulated or higher (242):
ABCF1, ACP5, ADA, ADAMDEC1, ADM, AGT, AKR1B1, ALDH1A1, ALDH3A1, ALOX5, ALOX5AP, AMIGO2, AMPD3, APEX1, ARMCX1, ATP11B, ATP6V0E2, ATP9A, BASP1, BBOX1, BECN1, BEX1, BID, BSG, C1S,
CA11, CA12, CA2, CAMK1, CAPG, CASC3, CASD1, CASP2, CD81, CDC20, CDC25B, CDC34, CDH6, CDKN2C, CFB, CHI3L1, CHI3L2, CHMP4A, CHN2, CLEC5A, CLU, CNN3, CPA3, CRK, CRYAB,
CYB5R2, CYBB, CYTIP, DCN, DIXDC1, DLK1, DNM1, DPP4, DSE, EFHD2, EFR3A, EIF2S3, EIF5A, EPHA3, EPHX1, EPHX2, EPS8L2, EVI2A, EZR, FABP5, FABP7, FCER1G, FCGR3B, FKBP1B, FOLR1,
FOXF1, FRZB, FSTL1, FTH1, GALC, GALNT6, GATM, GLUL, GPD1L, GPRASP1, GPX1, GRIA2, GSTA1, GTPBP8, HMGB1, HNMT, HNRNPL, HSD11B1, ID1, ID4, IFITM3, IGFBP6, IVNS1ABP, KAZN, KCNJ2,
KCNK3, KRAS, KRT15, KRT19, KRT7, LCN2, LEPR, LGALS8, LPAR2, LPAR6, LTF, LXN, LYZ, MAN1C1, MAP3K5, MAP7, MED24, MEOX2, MGAT4A, MME, MMP9, MNDA, MRPL12, MS4A3, MSMB,
MT1M, MUC5B, MXRA7, NAMPT, NBL1, NDN, NEFH, NKX3-1, NLRP2, NMU, NNMT, NPIPB3, NRCAM, PARP2, PAXIP1, PDE4A, PDP1, PDZK1, PDZK1IP1, PHACTR2, PITX1, PLA2G7, PLAAT3, PLBD1, PLIN2,
PLK2, POR, PPP4R3A, PRG2, PRKAR2B, PROM1, PRTN3, PSMB8, PSMD3, PSTPIP2, PTPRN2, RARRES1, RARRES2, RASGRP1, RBM15B, RCAN2, RCBTB2, REL, RELB, RETREG1, RGCC, RGS2, RHOBTB3, RNF128, RTN2,
S100A12, S100A6, S100A8, S100A9, SAMSN1, SCN3A, SCRN1, SERPINA1, SERPINB9, SEZ6L2, SIAH2, SLAMF7, SLC11A2, SLC12A8, SLC15A2, SLC16A1, SLC1A3, SLC25A37, SLC2A10, SLC35A1, SLC35D1, SLC39A8, SLC4A4, SLCO4A1, SLPI,
SOD2, SOWAHC, SOX9, SPON1, SSR3, SST, STEAP3, STX3, TACSTD2, TCEA2, TCN1, TGM2, TLE5, TLK2, TMBIM4, TMEM158, TMEM176B, TNFAIP6, TNFRSF11B, TNFSF10, TPD52L1, TPM4, TRIP6, TSC22D1, TYMS,
UBE2M, VOPP1, YBX3, YWHAE, ZBTB38, ZHX2, ZNF134, ZNF22, ZNF264, ZNF331, ZNF430, ZNF551, ZNF586, ZNF587, ZNF652, ZNF91, ZSCAN18

Down-regulated or lower (245):
GLA, FABP1, DHRS2, ACTA2, MT1E, MT1X, NDE1, PSMA5, CHAC1, IVL, ENAH, SPINK5, CTSA, SELE, FNTA, GOT1, SLC20A1, SORL1, ZMYND8, MAP1LC3B, RGS20, HAL, ELOVL2, PHF20, PIR,
HMOX1, IGF2R, PRSS3, MT2A, ATOX1, CSRP1, POLR2K, CLTB, CCL21, ZBTB16, GAA, ARHGEF18, IDE, HSD11B2, MAFG, XPO7, TGFBR2, RHCG, GAPDH, CRP, SAMD4A, NACC2, BTG3, ARHGEF2, CBS,
DSC1, POLD4, TENT5A, RHBDF1, LAMC2, MMRN1, MT1H, GPM6B, RAMP1, ALOX12B, TIGAR, CAPN6, ADGRG6, IL6ST, SYNM, ACAT2, ATF4, CYB5R1, TRIB1, ITGAV, PTGER3, SPINK1, SCML1, FHOD1, SHB,
MFAP5, PIK3CD, SGCE, MT1G, KDM3A, ELK3, STK10, P3H1, MTUS1, TTC3, IGF1R, ITGB5, SHCBP1, ALB, STEAP1, MATN2, SRPX, PLCE1, CORO1A, HINT1, EPCAM, VDAC2, DES, IFI44L, ITPKB,
MAGEA3, APOH, WT1, CRABP1, CTH, CDH1, MECOM, HEPH, XPNPEP1, MCUR1, F2RL1, PKP1, DSG2, BRINP3, VIL1, UQCRH, INHBE, RRP12, TP53I3, LARP1, PLAC1, RPS4Y1, CYFIP2, EPS8, BACE2,
MYH4, FERMT1, THBS4, ADARB1, CPT1A, STAB1, VDR, IGF2BP3, BST2, NFIB, IDI1, RTCB, SLC6A14, PLS3, CLGN, MAGEA12, TSPAN8, IGFBP1, MAGEA1, ACD, EIF3D, POSTN, RDH11, CNIH4, SPARC,
ACKR1, PFN2, TAX1BP1, ODC1, PTH2R, HOXB6, AREG, PAPPA, NUP93, BCAT1, SYBU, NT5E, FABP4, SLC39A4, ARHGEF40, SERINC5, NVL, SEMA3C, GLI2, PMEL, GGCT, POLR3G, CHMP6, PLAT, SMAD1,
TYR, AFP, FN1, TSPAN3, TYRP1, TJP2, TCFL5, MT1HL1, MBNL2, KRT2, PVALB, CDK2, KDM6A, ATP1A1, XPO6, CCL20, SUSD5, TUBB2B, DMD, JAG1, CRCT1, CIB1, SPINK2, ACOT9, TSPAN7,
HLA-DPA1, WDR26, BCHE, IFI27, IL1RAP, MICAL1, ROBO1, COL15A1, DSP, SORBS1, MYH11, MAGEA6, GNG5, SMCO4, TUBB2A, ADK, TKTL1, HOPX, ADGRF5, CBR3, LGALS4, NGRN, NKX2-1, KYNU, UBE2E3,
VIP, TSPYL2, CDC45, VCL, PRAME, MICALL1, PDCD10, TACC2, LPIN1, DPY19L1, UQCRB, MAFB, MLANA, PLP1, PHKG2, CNN1, GULP1, ABCG1, UPP1, NID1

Gene set: SA-1939938
